# RIGI

Organism: Homo sapiens
Source: CM4AI KOLF21J CRISPRi Gene Perturbation Atlas, Harmonizome

Up-regulated genes (228):
THSD8, IL10RA, EXO5, TXNRD1, SAMD15, PLEKHJ1, AQP1, HTR2A, PCDHGA2, DNAH11, HIC2, SVIL, GUCY2D, RNPEPL1, KLHDC1, PRSS33, ETNK2, AMER3, NT5C1A, CENATAC, FSCN2, ISLR2, HHIPL2, CNGB1, PRKCH,
CARD18, ZMYND15, AWAT2, MEF2C, RPL39L, GOLGA6D, PHB2, FAXDC2, MS4A2, MAVS, DIXDC1, SERPINB5, POTEE, SOCS4, H4C2, ZNF705D, S100A6, LY6G6C, TEX29, LRRC19, FAM237B, SLC26A9, VIT, IL22RA1, H2BC6,
ZMYND10, GOLGA8M, CD164, HSBP1, FCER1G, ACTL10, TMEM278, SNTN, MAOA, CNBD2, ATP6V0D2, KCNG4, TET1, C11orf96, STAC3, SIAH2, DNAAF1, ADORA3, CCDC187, MEI4, CA6, PIGF, GBP2, BTNL8, TEX38,
IRAG2, PAX8, PEAK3, IGSF21, AWAT1, LKAAEAR1, GAST, OLAH, RIN3, MYMK, NOTUM, MMP26, APOBEC3A, APOBEC4, GREM1, ISL2, HYDIN, PRSS38, CYP2A6, ARID3A, OR13A1, TNNI1, PGRMC1, ETF1, LYPD5,
C5AR2, RDH8, CTRL, CRX, LDHAL6B, AADACL4, REN, LRRD1, ITGB7, PRDM1, RGS4, SETSIP, GRXCR1, EDN2, SUPT5H, GPR37L1, IL12B, CD6, ERICH3, KRTCAP3, NYX, NOP14, CYSLTR1, LOXL4, LEFTY1,
FXYD5, SUPT3H, SELPLG, MGAT4B, GPD1, MYOCOS, FNDC8, NUDT2, LRRC73, TMEM212, RSPH10B, GPR75, TEX53, ASXL1, BAG2, NKX6-2, MMAB, ANKRD53, PENK, OPRL1, RNF224, FCMR, AIPL1, SPATS1, DOK7,
TFEC, KLK15, SFRP5, CLIC5, WNT11, C8G, GRAPL, GOT2, ACRBP, SRSF3, LGALS12, B3GNT8, PNPLA1, OR1M1, FANCC, FOXG1, CDK7, F7, ZNF367, CAMP, OXER1, IL40, IP6K3, HBZ, NR5A1,
SPINK14, OR13G1, C4orf54, ANAPC11, TNR, TAF7L, OXA1L, MYCN, CD8B, LAMB4, DNAJC4, CADM1, OR2B6, FCN3, RAG2, ADCK5, PRR18, MTMR14, OR2A12, GCNT3, KCNA4, RTN4RL1, C11orf58, OR2L2, DNPH1,
LOC124903372, HSP90AA1, LY86, GSDMA, WNT10B, MAGEC3, TAF9B, ORC2, CIB4, GOLGA8N, MSS51, KCNK16, SLC22A4, OR56B4, LAPTM4B, SSRP1, OXGR1, ANXA13, TBC1D10B, GP1BB, MMP10, LDHB, NHERF4, ADGRG7, EVL,
PTGER3, MEIS1, SPDYE2B
